Set: Lucanthone_NCI-H2347
Species: Homo sapiens
Database: Harmonizome dataset Tahoe Therapeutics Tahoe 100M Perturbation Atlas
Description: Lucanthone perturbation in NCI-H2347 cell line (Tahoe Therapeutics)
Set type: drug perturbation
Association: gene-drug perturbation associations by differential expression of gene following drug perturbation
Measurement: gene expression by RNA-seq

Increased expression (100):
- FN1 (fibronectin 1)
- HSP90B1 (heat shock protein 90 beta family member 1)
- HSP90AB1 (heat shock protein 90 alpha family class B member 1)
- NPM1 (nucleophosmin 1)
- TMSB4X (thymosin beta 4 X-linked)
- CCNL1 (cyclin L1)
- ASPH (aspartate beta-hydroxylase)
- FNDC3B (fibronectin type III domain containing 3B)
- HNRNPA1 (heterogeneous nuclear ribonucleoprotein A1)
- MYH9 (myosin heavy chain 9)
- NAMPT (nicotinamide phosphoribosyltransferase)
- DYRK1A (dual specificity tyrosine phosphorylation regulated kinase 1A)
- HSPA5 (heat shock protein family A (Hsp70) member 5)
- BHLHE40 (basic helix-loop-helix family member e40)
- TPM3 (tropomyosin 3)
- VEGFA (vascular endothelial growth factor A)
- FXR1 (FMR1 autosomal homolog 1)
- MATR3 (matrin 3)
- RAD21 (RAD21 cohesin complex component)
- TRIO (trio Rho guanine nucleotide exchange factor)
- TFG (trafficking from ER to golgi regulator)
- HNRNPA2B1 (heterogeneous nuclear ribonucleoprotein A2/B1)
- RPL4 (ribosomal protein L4)
- KMT2E (lysine methyltransferase 2E (inactive))
- EEF2 (eukaryotic translation elongation factor 2)
- MARCHF6 (membrane associated ring-CH-type finger 6)
- ADAM9 (ADAM metallopeptidase domain 9)
- TXNRD1 (thioredoxin reductase 1)
- DHX9 (DExH-box helicase 9)
- RBPJ (recombination signal binding protein for immunoglobulin kappa J region)
- CTNNA1 (catenin alpha 1)
- ZNF292 (zinc finger protein 292)
- DHX15 (DEAH-box helicase 15)
- EEF1A1 (eukaryotic translation elongation factor 1 alpha 1)
- MAL2 (mal, T cell differentiation protein 2)
- SEC23A (SEC23 homolog A, COPII component)
- CALM2 (calmodulin 2)
- DSCAM (DS cell adhesion molecule)
- RSRC2 (arginine and serine rich coiled-coil 2)
- LRRFIP2 (LRR binding FLII interacting protein 2)
- SPAG9 (sperm associated antigen 9)
- IQGAP1 (IQ motif containing GTPase activating protein 1)
- YWHAZ (tyrosine 3-monooxygenase/tryptophan 5-monooxygenase activation protein zeta)
- PTK2 (protein tyrosine kinase 2)
- KDM3A (lysine demethylase 3A)
- USP3 (ubiquitin specific peptidase 3)
- CANX (calnexin)
- HNRNPDL (heterogeneous nuclear ribonucleoprotein D like)
- B4GALT5 (beta-1,4-galactosyltransferase 5)
- KDM6A (lysine demethylase 6A)
- NUP58 (nucleoporin 58)
- DCBLD2 (discoidin, CUB and LCCL domain containing 2)
- USP9X (ubiquitin specific peptidase 9 X-linked)
- HNRNPU (heterogeneous nuclear ribonucleoprotein U)
- GRB10 (growth factor receptor bound protein 10)
- APP (amyloid beta precursor protein)
- TNIP1 (TNFAIP3 interacting protein 1)
- HSPA8 (heat shock protein family A (Hsp70) member 8)
- SMG7 (SMG7 nonsense mediated mRNA decay factor)
- RBM39 (RNA binding motif protein 39)
- NCKAP1 (NCK associated protein 1)
- FAM13A (family with sequence similarity 13 member A)
- CDC73 (cell division cycle 73)
- EIF3A (eukaryotic translation initiation factor 3 subunit A)
- PPP2R2A (protein phosphatase 2 regulatory subunit Balpha)
- HSPA9 (heat shock protein family A (Hsp70) member 9)
- SPTBN1 (spectrin beta, non-erythrocytic 1)
- CSDE1 (cold shock domain containing E1)
- QKI (QKI, KH domain containing RNA binding)
- TMF1 (TATA element modulatory factor 1)
- ZFAND3 (zinc finger AN1-type containing 3)
- ECT2 (epithelial cell transforming 2)
- GARS1 (glycyl-tRNA synthetase 1)
- GOLGA4 (golgin A4)
- EEF1G (eukaryotic translation elongation factor 1 gamma)
- MSN (moesin)
- DSPP (dentin sialophosphoprotein)
- MAP4K5 (mitogen-activated protein kinase kinase kinase kinase 5)
- HNRNPA3 (heterogeneous nuclear ribonucleoprotein A3)
- UBR5 (ubiquitin protein ligase E3 component n-recognin 5)
- PLAU (plasminogen activator, urokinase)
- RNF145 (ring finger protein 145)
- YTHDC1 (YTH N6-methyladenosine RNA binding protein C1)
- PAPOLA (poly(A) polymerase alpha)
- IRF6 (interferon regulatory factor 6)
- MAP4K4 (mitogen-activated protein kinase kinase kinase kinase 4)
- BNIP3L (BCL2 interacting protein 3 like)
- SET (SET nuclear proto-oncogene)
- LYN (LYN proto-oncogene, Src family tyrosine kinase)
- LMO7 (LIM domain 7)
- CLINT1 (clathrin interactor 1)
- PGK1 (phosphoglycerate kinase 1)
- EIF4A2 (eukaryotic translation initiation factor 4A2)
- RLF (RLF zinc finger)
- HIF1A (hypoxia inducible factor 1 subunit alpha)
- KRT18 (keratin 18)
- YME1L1 (YME1 like 1 ATPase)
- RYK (receptor like tyrosine kinase)
- PTP4A2 (protein tyrosine phosphatase 4A2)
- WDR43 (WD repeat domain 43)

Decreased expression (100):
GAPDH, FTL, ITGA2, TMSB10, ACTG1, MT2A, SAMD4A, NDRG1, IFI27, LPP, ZSWIM6, WSB1, HMGA1, EXT1, RPLP1, HSP90AA1, RPL35A, RPS19, IFI6, RPS29, LIMCH1, EFNA5, FBXO32, IFI16, IGFBP3,
IFITM3, IFITM1, RPLP2, RPL8, S100A10, RPL34, PARP14, ZBTB20, TXNIP, MX2, S100A6, TPT1, LY6E, TUBB4B, RPS23, PLOD2, SERPINB1, GNAS, RIGI, RPL28, CLDN4, RPL37A, RPS13, EIF1, RPS6,
GOLGB1, LOC112694756, RPL32, CSTB, ATXN1, RPS25, RNF213, ISG15, RPL19, MYO1E, RPL9, INPP4B, SOX4, EGR1, ARHGAP20, RPS27, KRT19, ETV6, HSPB1, ATP11A, RALGPS2, S100A9, RPS16, RBM47, TIMP2,
NPC2, DDX60L, BBX, TEAD1, PKM, NAV2, SH3BGRL3, TM4SF1, MDK, INTS6, S100A11, RPS10, ABL2, RPL15, PPP2R3A, RPS15, RPL37, RPS11, FBXO34, HERC4, RPL36, PGBD5, RAB7A, ANKRD37, PALLD
